CPC001 HA1E 6H-gbr 13069 dihydrochloride-10.0
Homo sapiens, Enrichr library LINCS L1000 Chem Pert

Set type: genes differentially expressed after treatment with a drug or compound
Resource: https://clue.io/

Up-regulated or higher (83):
ACOX1, AP2B1, APEH, APOE, APOOL, ATP2A3, ATP6V1D, BRD3OS, BTF3P11, BTNL2, CALY, CARD8, CCDC91, CDC14A, CLPX, CNOT3, CNOT8, CYP2E1, DNAJC6, DPT, DTNA, DYRK2, EPOR, ERG, FOXG1,
GPC4, GYS1, HAVCR1, HNRNPL, HTR2C, HTR3A, HUS1, IDS, IDUA, IFI44L, IGFALS, IGHM, IGLV6-57, IKZF1, IL27RA, INF2, JAG1, KCND3, MSX1, NAV2, NOTCH1, NPAS2, NTRK2, OGT, PEA15,
PODNL1, POLR1HASP, PSMD10, PTGDR, RHOV, TAPBPL, TAX1BP1, TBC1D1, WWC2, ZNF329, ZNF783, ZNF787, ZNF79, ZNF821, ZNF83, ZNF839, ZNF84, ZNF862, ZNF91, ZNF93, ZNHIT1, ZNHIT2, ZNHIT3, ZNHIT6, ZNRF4,
ZP2, ZPBP, ZRSR2, ZSCAN12, ZSCAN16, ZYX, ZZEF1, ZZZ3

Down-regulated or lower (22):
CHL1 ASGR2 OPLAH DIMT1 AKT2 LINC01565 ARAP2 XBP1 ABCA5 HLA-DMA FEZ2 RGS2 DSP CNPY3 EHD1 ELK4 ALDOB ATP2B2 DHRS9 ATXN7L1 ADM CHD3
